Genes Down-Regulated In Striatal Expression In Vehicle Treated PDE10A KO Mice Vs WT Mice GSE40377
Mus musculus, Enrichr library HDSigDB Mouse 2021

Study: GSE40377
Set type: gene signatures collected for Huntington's disease research
Resource: https://www.hdinhd.org/

Genes (11):
Neu2, Caskin1, Rasgef1c, Gask1b, Clspn, Tnnt2, Syt9, Fst, Ago4, Kcns2, Otof
